Gene set: Pictilisib
Species: Homo sapiens
Database: Enrichr library Proteomics Drug Atlas 2023
Set type: proteins whose abundance changes after treatment with a compound
Resource: https://www.nature.com/articles/s41587-022-01539-0

Up-regulated or higher (147):
- ABCA3 (ATP binding cassette subfamily A member 3)
- ABCC2 (ATP binding cassette subfamily C member 2)
- ABTB1 (ankyrin repeat and BTB domain containing 1)
- ACVR1B (activin A receptor type 1B)
- ADGRG6 (adhesion G protein-coupled receptor G6)
- AHNAK2 (AHNAK nucleoprotein 2)
- ALDH3B1 (aldehyde dehydrogenase 3 family member B1)
- ALDH6A1 (aldehyde dehydrogenase 6 family member A1)
- APLP2 (amyloid beta precursor like protein 2)
- APOB (apolipoprotein B)
- APOE (apolipoprotein E)
- APP (amyloid beta precursor protein)
- AREG (amphiregulin)
- ARHGEF28 (Rho guanine nucleotide exchange factor 28)
- AXL (AXL receptor tyrosine kinase)
- B4GALT5 (beta-1,4-galactosyltransferase 5)
- BMERB1 (bMERB domain containing 1)
- BMPR1A (bone morphogenetic protein receptor type 1A)
- BMPR1B (bone morphogenetic protein receptor type 1B)
- C4BPA (complement component 4 binding protein alpha)
- C7 (complement C7)
- CD63 (CD63 molecule)
- CLDN3 (claudin 3)
- CLDND1 (claudin domain containing 1)
- COQ8A (coenzyme Q8A)
- CRIM1 (cysteine rich transmembrane BMP regulator 1)
- CTSB (cathepsin B)
- CTSL (cathepsin L)
- CYP24A1 (cytochrome P450 family 24 subfamily A member 1)
- DAP (death associated protein)
- DDR1 (discoidin domain receptor tyrosine kinase 1)
- DEPTOR (DEP domain containing MTOR interacting protein)
- DHRS2 (dehydrogenase/reductase 2)
- DNMBP (dynamin binding protein)
- ERBB3 (erb-b2 receptor tyrosine kinase 3)
- F10 (coagulation factor X)
- F2RL1 (F2R like trypsin receptor 1)
- FAT1 (FAT atypical cadherin 1)
- FBXL20 (F-box and leucine rich repeat protein 20)
- FDFT1 (farnesyl-diphosphate farnesyltransferase 1)
- FGA (fibrinogen alpha chain)
- FGB (fibrinogen beta chain)
- FGFBP1 (fibroblast growth factor binding protein 1)
- FGFR4 (fibroblast growth factor receptor 4)
- FN1 (fibronectin 1)
- GALNS (galactosamine (N-acetyl)-6-sulfatase)
- GINM1 (glycosylated integral membrane protein 1)
- GJB3 (gap junction protein beta 3)
- GRB7 (growth factor receptor bound protein 7)
- GRN (granulin precursor)
- H6PD (hexose-6-phosphate dehydrogenase/glucose 1-dehydrogenase)
- HECA (HECA ribonucleoprotein granule regulator)
- HGFAC (HGF activator)
- HYLS1 (HYLS1 centriolar and ciliogenesis associated)
- IFNGR1 (interferon gamma receptor 1)
- IL13RA1 (interleukin 13 receptor subunit alpha 1)
- INPP5J (inositol polyphosphate-5-phosphatase J)
- IRS2 (insulin receptor substrate 2)
- ITM2B (integral membrane protein 2B)
- ITM2C (integral membrane protein 2C)
- ITPRIPL2 (ITPRIP like 2)
- JAK3 (Janus kinase 3)
- LAMB2 (laminin subunit beta 2)
- LAPTM4A (lysosomal protein transmembrane 4 alpha)
- LMBRD1 (LMBR1 domain containing 1)
- LRP10 (LDL receptor related protein 10)
- LRP11 (LDL receptor related protein 11)
- LTBP3 (latent transforming growth factor beta binding protein 3)
- MAP1LC3B2 (microtubule associated protein 1 light chain 3 beta 2)
- MAST1 (microtubule associated serine/threonine kinase 1)
- MFGE8 (milk fat globule EGF and factor V/VIII domain containing)
- MFSD6 (major facilitator superfamily domain containing 6)
- MPZL2 (myelin protein zero like 2)
- MSRB2 (methionine sulfoxide reductase B2)
- MT1X (metallothionein 1X)
- NBR1 (NBR1 autophagy cargo receptor)
- NCKAP1L (NCK associated protein 1 like)
- NCOA4 (nuclear receptor coactivator 4)
- NDFIP1 (Nedd4 family interacting protein 1)
- NDFIP2 (Nedd4 family interacting protein 2)
- NDUFA11 (NADH:ubiquinone oxidoreductase subunit A11)
- NEO1 (neogenin 1)
- NPDC1 (neural proliferation, differentiation and control 1)
- NR1D2 (nuclear receptor subfamily 1 group D member 2)
- NR3C1 (nuclear receptor subfamily 3 group C member 1)
- NR4A1 (nuclear receptor subfamily 4 group A member 1)
- NR4A2 (nuclear receptor subfamily 4 group A member 2)
- OLFML3 (olfactomedin like 3)
- OPTN (optineurin)
- P2RX4 (purinergic receptor P2X 4)
- PAH (phenylalanine hydroxylase)
- PAM (peptidylglycine alpha-amidating monooxygenase)
- PBXIP1 (PBX homeobox interacting protein 1)
- PCMTD1 (protein-L-isoaspartate (D-aspartate) O-methyltransferase domain containing 1)
- PCMTD2 (protein-L-isoaspartate (D-aspartate) O-methyltransferase domain containing 2)
- PDCD4 (programmed cell death 4)
- PHYKPL (5-phosphohydroxy-L-lysine phospho-lyase)
- PLCB1 (phospholipase C beta 1)
- PPL (periplakin)
- PSAP (prosaposin)
- PTPRS (protein tyrosine phosphatase receptor type S)
- PWWP3B (PWWP domain containing 3B)
- RBL2 (RB transcriptional corepressor like 2)
- RNF13 (ring finger protein 13)
- RNF130 (ring finger protein 130)
- RNF149 (ring finger protein 149)
- RNF167 (ring finger protein 167)
- RTN2 (reticulon 2)
- SCD (stearoyl-CoA desaturase)
- SCNN1A (sodium channel epithelial 1 subunit alpha)
- SDHAF4 (succinate dehydrogenase complex assembly factor 4)
- SEMA3C (semaphorin 3C)
- SERINC1 (serine incorporator 1)
- SERINC3 (serine incorporator 3)
- SERINC5 (serine incorporator 5)
- SERPINE1 (serpin family E member 1)
- SGCE (sarcoglycan epsilon)
- SLC35A5 (solute carrier family 35 member A5)
- SLC38A2 (solute carrier family 38 member 2)
- SLC43A2 (solute carrier family 43 member 2)
- SLC49A4 (solute carrier family 49 member 4)
- SLC6A17 (solute carrier family 6 member 17)
- SPINT2 (serine peptidase inhibitor, Kunitz type 2)
- SPPL2B (signal peptide peptidase like 2B)
- SQLE (squalene epoxidase)
- SQSTM1 (sequestosome 1)
- SYNPO (synaptopodin)
- SYTL1 (synaptotagmin like 1)
- TAX1BP1 (Tax1 binding protein 1)
- TCEA2 (transcription elongation factor A2)
- TGFB1I1 (transforming growth factor beta 1 induced transcript 1)
- THSD4 (thrombospondin type 1 domain containing 4)
- TM7SF2 (transmembrane 7 superfamily member 2)
- TMEM185B (transmembrane protein 185B)
- TMEM200A (transmembrane protein 200A)
- TMEM248 (transmembrane protein 248)
- TMEM59 (transmembrane protein 59)
- TMEM87B (transmembrane protein 87B)
- TMT1A (thiol methyltransferase 1A)
- TNFRSF10B (TNF receptor superfamily member 10b)
- TNFRSF21 (TNF receptor superfamily member 21)
- TNFSF9 (TNF superfamily member 9)
- TRIM2 (tripartite motif containing 2)
- TSPAN3 (tetraspanin 3)
- UGCG (UDP-glucose ceramide glucosyltransferase)
- WNT16 (Wnt family member 16)
- ZNF33A (zinc finger protein 33A)

Down-regulated or lower (148):
UBE2T GMNN CHKA DNAJC24 CCNB2 TYMS CCNA2 CCND3 ARHGAP11A AURKA CKAP2L TOP2A TROAP PSAT1 ESPL1 TMC4 TACC3 PCLAF DEPDC1 KPNA2 KNSTRN MELK CCDC138 PBK SPAG5
BIRC5 MAGEA12 NABP1 ODC1 CDC25B SYTL3 ANLN SGO2 NDC80 FBXO5 CDC34 RBIS TPX2 CDC20 TIMM17A STC2 PHLDB3 GTSE1 PTTG1 ASB6 ARHGEF26 DLGAP5 UBE2S TCP11L2 RGS3
KIF18B PRELID3B GPT2 CDCA2 RAD54L PRR11 KIF18A CDCA5 CPAP SKP2 NUSAP1 ARHGAP19 DNAJA1 ECT2 BLM UCK2 SASS6 PCTP SMTN BUB1 BUB1B AAGAB HMMR EXO1 KIF2C
KIF1B PLK1 PDP2 ANKRD52 MCM10 AURKB ASPM CDC7 KIF20B PRELID1 SPDL1 CLSPN CENPE DIAPH3 SESN2 WDR76 CDC6 STIL CKAP2 TTK SACK1D TIMM23 NFE2L3 VDR ZRANB1
STK17B DONSON RRM2 SESN1 BTG3 RAD54B MRFAP1 KCTD5 PIMREG DES ZUP1 TSR2 AEN TRAF5 SHCBP1 UBE2C DEPDC7 G2E3 CDCA8 PABPC1 AMD1 TK1 NET1 TTLL4 TIMM8B
GCH1 PSRC1 KIF22 CDC123 DEPDC1B USP37 SUV39H1 LARP4 MKLN1 RAD51 LRR1 IPPK PLIN2 CCNB1 GAS2L3 CFAP58 KNL1 ARMC7 RAD51AP1 HIF1A KIF20A ZCCHC2 KIF11
